Genes Down-Regulated In Genes Changed In HDACi 4B Vs Vehicle Treated Friedreich Ataxia Carrier Blood Cells GSE30933
Homo sapiens, Enrichr library HDSigDB Human 2021

Study: GSE30933
Set type: gene signatures collected for Huntington's disease research
Resource: https://www.hdinhd.org/

Genes (318):
ABHD11, ACO2, ACOX1, ACY1, ADAP1, ADCK1, ADI1, ADK, AFG3L2, AHSA1, AKT1S1, ALG1, ALG14, ALG1L2, ALG8, ALYREF, ANKHD1, ANKHD1-EIF4EBP3, AP1B1, AP5S1, APEX2, APOBR, ARHGEF10L, ARMC5, ARMC6,
ARPIN, ATF5, ATL3, ATP2A2, ATP5MC1, ATP6V1F, AVEN, BANF1, BCKDHA, BLNK, BMP2K, BPNT2, BTK, C1QC, CALR, CAPN1, CARD9, CCDC34, CCDC43, CCDC81, CCL2, CD84, CEP152, CETN2, CFP,
CHCHD3, CHMP2A, CHST14, CLEC4A, CLEC7A, CNIH1, CNPY3, COA4, COMMD1, COPRS, COQ2, COQ7, COX8A, CPAP, CPLANE2, CRTAP, CSF3R, CUL5, CXCL12, CYB5D1, DDT, DDTL, DERA, DHRS4, DHRS4L1,
DHRS4L2, DHRSX, DNAJA4, DNAJB12, DNAJC11, DNAJC3, DNM1L, DNPEP, DOCK1, DOCK7, DPH2, DPP3, DPP9, DRC9, DROSHA, DSN1, DUS3L, EBNA1BP2, ECD, EIF2B3, EIF3C, EIF3CL, ELOVL1, ENC1, ERMAP,
EXOSC3, FAM174A, FAM91A1, FANCD2, FASTKD1, FBXO6, FERMT3, FEZ2, FMNL2, FOLR2, FOLR3, FRMD4A, FUCA2, FUOM, G6PC3, GART, GBE1, GFM1, GIMAP8, GMIP, GMPPB, GOSR2, GPATCH2, GPATCH4, GPR84,
GTF2F2, GTF2IRD2, GTF2IRD2B, GTF3C6, GUF1, HAMP, HDGF, HINT3, HSP90B1, HSP90B2P, HSPH1, HYOU1, ICAM1, IDH2, ING3, IPO13, IPO4, IQCK, IRAK1, ISOC2, ITFG2, ITGA4, ITPA, KCNJ5, KCNK6,
KCNMA1, KDELR2, KNOP1, LAIR1, LAIR2, LANCL2, LARP7, LETM1, LGALS9, LGALS9B, LGALS9C, LOXL3, LRFN4, LYRM2, MAGED2, MAN2B2, MARCO, MCCC2, MCM5, MED8, METTL1, MGLL, MICOS13, MIIP, MPDU1,
MPHOSPH6, MRPL15, MRPL24, MRPL27, MRPL54, MRPS35, MRPS7, MTMR12, MVB12B, MYO1E, MYO5A, MYO7A, NAAA, NAGA, NANS, NDUFA10, NDUFA9, NDUFS1, NFKBIB, NLN, NME1-NME2, NME2, NME2P1, NOG, NOL6,
NR1H3, NRAS, NRP1, NRP2, NSDHL, NUPR1, OS9, PAK1IP1, PARVB, PARVG, PCBD1, PCCB, PDE12, PDIA6, PEBP1, PEPD, PEX10, PGLS, PHPT1, PIGW, PLOD3, PMP22, POGLUT3, POLD3, POLR1C,
PRR11, PRXL2A, PRXL2C, PTRH1, PTRHD1, QKI, RAB5C, RABL2A, RABL2B, RAD51AP1, RAP2A, RARRES1, RASGRP3, RASSF4, RBM28, RBM3, RBMX, RCN1, RGS12, RMDN1, RNH1, RPE, RPEL1, RPS21, RPS6KA4,
RRBP1, RRP12, RRP15, RRP9, RTL6, RTN4R, SAMD4A, SCARB1, SCIMP, SEC23B, SETDB2, SFXN4, SGPL1, SIDT2, SIGLEC1, SIGLEC24P, SIGLECL1, SLC27A3, SLC2A8, SLC2A9, SLC35B1, SLC38A7, SLC46A1, SLC49A3, SLC5A6,
SMARCB1, SNRPC, SNRPF, SNX8, SPAG7, SPATS2L, SPCS3, SPRYD4, SRM, SRPK2, STAB1, STK32C, SULF2, SUSD1, TANGO2, THOC6, TIGAR, TIMM21, TMCO4, TMEM268, TNFAIP2, TNFSF13, TOR3A, TOR4A, TPCN2,
TREX2, TRMT1, TRPV2, TSPAN4, TTF2, TUBA1A, TUBB4B, TXNDC17, UFC1, UFM1, VPS29, WDR12, WDR90, YIF1B, ZBTB3, ZDHHC24, ZNF185, ZNF280D
